Organism: Homo sapiens
Source: Harmonizome dataset NIBR DRUG-seq U2OS MoA Box Gene Expression Profiles
Set type: drug perturbation
Association: gene-drug perturbation associations by differential expression of gene following drug perturbation
Measurement: gene expression by RNA-seq

Increased expression (16):
RPS16, MYL12B, PPDPF, NT5DC2, EGR2, IFI27L2, FBXW5, RPL32, NOP53, EIF3B, ZMYND19, YWHAZ, MRPL52, ZNF90, SF3B6, RNF181

Decreased expression (5):
- JPT1 (Jupiter microtubule associated homolog 1)
- SULT1A4 (sulfotransferase family 1A member 4)
- RPLP1 (ribosomal protein lateral stalk subunit P1)
- FES (FES proto-oncogene, tyrosine kinase)
- SBF1 (SET binding factor 1)

Gene set: AC-59-ZD79_0.01uM
Dose=0.01uM, N6-Methyladenosine (Novartis, 102175)
Link: https://pubchem.ncbi.nlm.nih.gov/compound/102175
